# LJP005 BT20 3H-GSK-690693-0.12

Organism: Homo sapiens
Source: Enrichr library LINCS L1000 Chem Pert
Set type: genes differentially expressed after treatment with a drug or compound
Resource: https://clue.io/

Up-regulated or higher (18):
- ADIRF (adipogenesis regulatory factor)
- CDKN2C (cyclin dependent kinase inhibitor 2C)
- CHN2 (chimerin 2)
- FOXO4 (forkhead box O4)
- GULP1 (GULP PTB domain containing engulfment adaptor 1)
- H1-2 (H1.2 linker histone, cluster member)
- IGFBP7 (insulin like growth factor binding protein 7)
- IL1R1 (interleukin 1 receptor type 1)
- NR3C1 (nuclear receptor subfamily 3 group C member 1)
- SELENOP (selenoprotein P)
- SERPING1 (serpin family G member 1)
- SLC1A1 (solute carrier family 1 member 1)
- STAT1 (signal transducer and activator of transcription 1)
- TFPI (tissue factor pathway inhibitor)
- TFPI2 (tissue factor pathway inhibitor 2)
- TMT1A (thiol methyltransferase 1A)
- VAV3 (vav guanine nucleotide exchange factor 3)
- VCAM1 (vascular cell adhesion molecule 1)

Down-regulated or lower (10):
ALDH7A1 BEX3 CD59 CKAP4 EIF5 LYPD1 MAT2A MRPS2 NEB TARP
